BRD-K84203638_4-[(1-methyl-2-oxo-1,2-dihydroquinolin-4-yl)oxy]-N-(4-methylpyridin-2-yl)butanamide_HA1E_6.0_h_10.0_um
Homo sapiens, Harmonizome dataset LINCS L1000 CMAP Signatures of Differentially Expressed Genes for Small Molecules

Set type: small molecule perturbation
Association: gene-small molecule associations by differential expression of gene following small molecule perturbation
Measurement: gene expression by L1000 assay

Increased expression (123):
C3, IER3, MS4A12, THY1, CA1, NR4A2, CTSK, SCG2, ST14, CALM1, PLEKHF2, HLA-B, GNB1, STS, WFDC1, RAB11FIP1, IFITM1, ANOS1, VNN1, ACKR3, PRKAR2B, CPQ, RARRES2, CFH, TMEM47,
CLC, PRSS21, CPE, BMP2, MMP9, CD46, SST, CKB, CD164, SPARCL1, ENDOD1, DPT, CDH1, FXYD3, COL10A1, EGR1, CD52, ASPN, HLA-F, NPL, PCDH17, ISYNA1, PDGFRA, H2BC21, SDC2,
CXADR, TXNIP, SERPING1, LTA4H, APLP1, COL5A2, IFI6, AQP9, SERPINF1, ACOT7, HLA-C, ANKRD11, CD99, AEBP1, ALDH5A1, ARPP19, SERPINI1, NEFL, CFD, TPSAB1, ID2, COL3A1, DHCR24, NFIL3, FOS,
OLFML3, XIST, EFEMP1, COL11A1, SPINT1, LYZ, SARAF, NEFH, PCSK6, SELENBP1, SKP1, RGCC, CLEC11A, PCK1, INHBA, GSN, ABAT, TRIB1, PRG2, IFI27, LGALS3BP, TWIST1, A2M, PCSK1, FGFR3,
SERINC5, CXCL8, LEF1, KRT8, FN1, ENPP4, NRIP1, THBS1, 1060P11.3, GAL, TPSB2, CCND2, ITM2A, HLA-G, APLP2, VAMP3, AQP1, WIF1, CYB5A, TMBIM6, DDX60, KCNH2, TNNT1

Decreased expression (104):
ABCA1 ADAMTS5 ADM AKR1B1 ARFIP2 ARID4B ASXL2 AURKA AURKB BAZ1A BIN1 BLM CBR3 CCNA2 CCNF CD200 CDC25B CDH18 CDK7 CDKN1B CENPA CEP55 CHMP6 CITED1 CLTA
CRK CSTF3 DDX10 DEFB1 DKK1 DNAJB1 DST DUSP5 EIF4ENIF1 EIF5 FHL2 GSPT2 GTF2H1 GTSE1 HMOX1 HOXA5 IGFBP4 IGHD INPP1 IRF2 JADE1 JMJD6 KANK1 KCNJ16 KEAP1
KIF18B KIF2C KRT7 LOC100505650 MCM10 MED13 MELK MET N4BP2L2 NAA38 NAV2 NOC3L NRG1 NRN1 NUP62 PATZ1 PAX8 PDGFA PDHX PFKP PLIN2 PRPF4 PSRC1 PTX3 PXDC1
RAD9A RASSF4 RBM47 S100A7 SALL1 SCAND1 SLC7A1 SLC7A11 SLCO4A1 SRC SUV39H1 SYNJ2 TACC2 TBC1D8 TGIF1 TIMM9 TLE1 TNFAIP1 TNFAIP2 TNFRSF1A TRIP6 UCP2 WAC WEE1 XBP1
ZBTB18 ZC3H4 ZMIZ1 ZNF146
